GALK2
Homo sapiens, Enrichr library LINCS L1000 CRISPR KO Consensus Sigs

Set type: genes differentially expressed after knockdown, knockout, mutation or overexpression of the named gene
Resource: https://maayanlab.cloud/sigcom-lincs/#/Download

Up-regulated or higher (244):
ABLIM1, ACKR4, ACTA1, ACTN1, ADAM28, ADAMTS3, ALDH1A1, ALDH2, ALDH7A1, ALDH8A1, ALDOB, AMIGO2, ANGPT2, ANPEP, AOC1, ARG1, ARMCX1, ASPM, ATP2B2, BAG3, BBOX1, BCAT1, BHMT, CA2, CAB39,
CALB1, CALD1, CALML5, CAPN3, CCDC198, CCNB1, CD200, CDH13, CDH2, CDH6, CEACAM8, CEMIP, CES2, CHFR, CHGB, CLCA1, CLDN10, CLTB, COG2, COG7, COL18A1, COLEC11, COXFA4L2, CPE, CREB3L1,
CRISP3, CSTA, CX3CR1, CYBA, CYFIP2, CYP3A5, DEFA4, DEFA5, DES, DHDDS, DKK3, DLK1, DNAJB6, DPYS, EEF1A2, EIF3G, EIF4B, EMX2, ENPEP, EPHA2, ESM1, ESR1, F2RL1, F5, FBXO21,
FCER1A, FCN1, FILIP1L, FLG, FST, FXYD2, GALNT6, GATA6, GIPC2, GNG11, GOLGA8A, GOT1, GRB7, GSDMB, HAL, HMGCS2, HMMR, HSPA1A, HSPA2, HSPA6, HSPB7, IDH2, IL32, INA, INPP4B,
INPP5F, ISG15, KCNJ16, KLK10, KLK6, KMO, KRT16, KRT6A, KRT81, L1CAM, L1TD1, LCN2, LGALS2, LGALS4, LGALS9, LGR5, LPAR6, LRRN3, LTB, LYPD3, LYZ, MAD1L1, MAL, MAP3K7CL, MMP10,
MMP3, MS4A1, MUC2, MUC5AC, MX1, MYBPC1, MYCN, MYH2, MYO1D, MYRF, NCAM1, NDRG1, NECTIN3, NMU, NOP16, NOX4, NPAS2, NPR1, NPTX2, NR1H4, NRCAM, NUSAP1, OSBPL10, P3H2, P4HB,
PAH, PAX5, PBLD, PCNA, PDZK1, PDZK1IP1, PI3, PLA1A, PLA2G4C, PLIN2, PLXNA1, POLE3, PPBP, PPP1R16B, PRUNE2, PTGER2, PTGS1, PTPRK, PYCARD, QPCT, QPRT, RAI14, RAMP1, RBP1, RCBTB2,
REG1A, REG1B, REG3A, RELN, RGS10, RHOBTB1, RNASET2, ROBO1, RRM2, S100A7, S100A8, S100P, SAMD4A, SCAF4, SCG5, SERINC5, SERPINA1, SERPINB7, SLC17A3, SLC25A13, SLC25A46, SLC2A1, SLC35D1, SLC35F2, SLC38A1,
SLC3A1, SLC6A8, SMPDL3A, SMPX, SOX17, SPINK4, SPRR1B, SST, ST3GAL6, ST6GAL1, STAT1, STC1, STK10, STOM, SULT1C2, TBC1D4, TCN1, TESC, TEX10, TFF1, TFF2, TFPI2, TGFBI, TGFBR2, THBS1,
TIMM9, TM4SF4, TMEM176A, TMEM176B, TNFRSF11B, TNNT1, TSPAN12, TUBB2A, UCP2, UGCG, UGT2A3, UGT2B28, VDAC1, VNN1, VNN2, WT1, ZHX2, ZNF395, ZNF91

Down-regulated or lower (245):
ABCA3, ABCA8, ABHD3, ADAM10, ADAM12, ADAMTS1, ADCY3, ADH1B, ADIRF, AGR2, AHCYL2, AKR1C1, AKR1C2, ALDH1A3, APOBEC3B, APOD, ARHGAP12, ASF1A, ASPH, ASPN, ATF3, BCHE, BST2, BZW1, C1R,
C4BPA, CAPRIN1, CASP2, CCL13, CCL18, CCN1, CCN2, CCP110, CCR10, CD164, CD302, CD320, CD9, CD99, CDC42, CDC6, CDKN1B, CEP170, CEP70, CES1, CFD, CFLAR, CHST11, CHSY1, CKB,
CLDND1, CLEC3B, CLU, CNIH4, CNN3, COBL, COL5A2, CPM, CRIP1, CRYBG1, CSGALNACT1, CSRP1, CTNNAL1, CTSZ, CXCL13, CYP1B1, CYP4B1, DCN, DDHD2, DENND5A, DIXDC1, DLAT, DLC1, DYNLT1, ECHDC3,
EFEMP1, EFHD1, EIF1AY, EIF5B, EPB41L4B, EPCAM, F13A1, F3, FABP4, FBLN1, FEZ1, FN1, FNDC3B, FSTL1, FXYD3, FZD1, FZD7, GALNT12, GAS1, GAS7, GDE1, GFPT2, GLUL, GNAL, GPM6B,
GPRC5A, GSTA4, GSTM3, GSTP1, HACD3, HAT1, HIPK3, HNRNPL, HOPX, HSD11B1, HSD17B6, ID4, IFI30, IGFBP6, ISLR, ITPRID2, JCHAIN, KDELR3, KDM5D, KRT17, KRT18, KRT19, KRT8, LAMB3, LIMCH1,
LPAR1, LPL, LSM5, LTF, MALL, MAP4K4, MBIP, MCUR1, ME2, MGP, MN1, MNAT1, MOXD1, MRTFB, MT1E, MT1M, MXRA7, MYLIP, MYO5C, MYO6, MZB1, NBL1, NCBP2, NFIB, NKX2-1,
NOTCH2, NPC2, NR1H3, NTRK2, NVL, PALLD, PAPSS2, PARP2, PBX3, PCSK5, PCYOX1, PDGFC, PDGFRL, PDHX, PGC, PGD, PIH1D1, PIR, PLAAT3, PLAAT4, PLPP3, PLS3, PMP22, POSTN, PPARG,
PPIC, PPL, PRDX1, PSMD10, RAB23, RAB25, RASSF4, RCN1, REEP1, RGS16, RHOBTB2, RIT1, RNF141, RNF24, RPS4Y1, RPS6KA2, RXYLT1, SAP30, SCGB1A1, SCPEP1, SECISBP2L, SEL1L3, SELENOP, SERPING1, SERPINI1,
SERTAD2, SFRP1, SFRP4, SFTPA2, SFTPB, SFTPC, SFTPD, SIRT3, SIX1, SLC25A24, SLC26A2, SLC5A6, SMYD3, SNX1, SPARCL1, SPINK2, SPOCK1, SPRED2, SPTSSA, SRGN, ST3GAL5, STK26, STT3A, TACC1, TACSTD2,
TASOR2, TCTA, TFPI, TGFBR3, TGIF1, TGM2, TIMM17B, TMEM255A, TMEM50B, TNFAIP6, UAP1, UBXN7, UGDH, VEGFD, WEE1, WWTR1, YES1, ZBTB16, ZCCHC24, ZNF22
